Organism: Homo sapiens
Source: Harmonizome dataset Carcinogenome Chemical Perturbation Carcinogenicity Signatures
Set type: small molecule perturbation
Association: gene-small molecule perturbation associations by differential expression of gene following small molecule perturbation
Measurement: gene expression by L1000 assay

Increased expression (17):
- UBQLN2 (ubiquilin 2)
- NOSIP (nitric oxide synthase interacting protein)
- TIAM1 (TIAM Rac1 associated GEF 1)
- LCN2 (lipocalin 2)
- RPP38 (ribonuclease P/MRP subunit p38)
- INTS3 (integrator complex subunit 3)
- IKZF1 (IKAROS family zinc finger 1)
- CTSL (cathepsin L)
- SSBP2 (single stranded DNA binding protein 2)
- MAP7 (microtubule associated protein 7)
- PSMB8 (proteasome 20S subunit beta 8)
- NSDHL (NAD(P) dependent 3-beta-hydroxysteroid dehydrogenase NSDHL)
- RXYLT1 (ribitol xylosyltransferase 1)
- EPN2 (epsin 2)
- CDC45 (cell division cycle 45)
- BAD (BCL2 associated agonist of cell death)
- DDX10 (DEAD-box helicase 10)

Decreased expression (18):
ZNF586, OXA1L, IARS2, CDKN1B, ST6GALNAC2, CDC20, ACOT9, GDF15, C2CD5, MRPS16, DHRS7, YTHDF1, MAP4K4, EIF5, DNM1L, CHEK1, EGF, PRDM8

Gene set: CRCGN013_HEPG2_24H:F14
(1s,2s)-2-(1-methyl-2-oxohydrazino)-1-phenyl-1-propanol 9.99 um perturbation at 24 h in HEPG2 (Carcinogenome)
